Organism: Homo sapiens
Source: Enrichr library Kinase Perturbations from GEO
Set type: genes differentially expressed after knockdown, knockout, mutation or overexpression of the named gene
Resource: http://www.ncbi.nlm.nih.gov/geo/

Up-regulated or higher (300):
TM2D3, XPA, ALDH5A1, ZNF586, TMEM167A, RIGI, H3C6, PHF3, UBR3, CC2D2A, MON1B, NR0B1, ZNF780A, COPS5, MAP3K8, VCAN, GCNA, EIF2B2, MACROH2A1, NUMBL, PPP3CA, MARCHF3, EPN2-AS1, KAT6B, TNFAIP6,
LOC100499489, ST20, HMGN2P46, PGM3, ANKRD6, DCT, LOC729652, MON2, ANXA11, GPR180, LOC729970, ACOT6, EIF2B5, PIK3C3, LOC100507397, NNT, FAM171B, TUT4, KMT2C, KLRC4, RMDN2, MIR570HG, ZNF200, OFD1, AMPH,
CYLD, F11R, DRC9, CNOT2, H4C10P, TMED10, AGGF1, LINC00518, LOC100996624, PPM1D, LOC253573, CEBPD, ALCAM, DUXAP10, WDR19, RGS16, HNF4A-AS1, RHOBTB3, MGAM, PLCL1, USP30, CSF2RB, DENND4C, MIPOL1, RAP1GDS1,
MTUS1, ZNF84, SNHG10, TMEM59, STXBP4, C11orf58, BBX, WAC, TTC3, ZNF493, PCNX1, CAPN3, SOAT1, TPR, CERT1, ANKRD44, ZNF292, UBE2F, ICAM4, LINC00667, MYO10, TMF1, LRRFIP2, ZNF654, SCEL,
GTF2H5, ACTR8, DELE1, DNAAF11, GSPT1, PPP4R2, LRCH3, AIFM1, DCP1A, RNF4, ADGRL3, RO60, LRRN1, CXCL11, OTUD7A, ZNF322, KRT13, ASB11, CIBAR1, MYT1L, E2F3, RPS21, BPTF, ZNF17, DUSP19,
ZNF32, NAPEPLD, GALNT1, TRHDE-AS1, B3GAT2, SLITRK2, ANKRD44-IT1, THSD7A, IPPK, ZNF12, SLC41A2, SDCBP, GPNMB, PRKXP1, ZBTB20, AHI1, BRWD1, ZBTB5, STK35, FBXL17, LMBRD1, DIS3L2, SCP2, EGF, RSBN1,
LOC221272, CTSS, CHD9, ZNF546, STARD7-AS1, MCF2L2, NSA2, CYB5D2, KCNH2, MSS51, ALDH8A1, SOX2-OT, RABGAP1L, SMU1, POU2AF1, HERC4, POMT2, ZFYVE16, ANKRD26, OTULIN, USPL1, DNAAF9, GPD1L, ANKRD12, YY1AP1,
NR5A2, SERTAD4, IWS1, SNX4, SRPX2, SOX6, PTRHD1, C10orf90, CDH19, PTPRS, PGAP3, SCIN, MXRA7, COG1, KLHL5, NRBF2, NECAB1, STAT1, NEXN, MISFA, TAF4B, LEO1, SMCHD1, NEMF, ATXN1L,
PEG3, DEUP1, SEC62, JCAD, USP16, SNRK, SPIDR, NDST2, TENT4A, LOC389834, TBCEL, ERCC5, EIF2AK3, AZIN1, PIGC, ERLEC1, ARHGAP18, ZNF510, ASPN, RPS4X, RBMS2, SULT1E1, PDE7A, FGF9, LOC645513,
CXCL10, NMRK1, RPL11, SOD2, MYB, PTGS2, DACH1, HEXB, MATN3, LOC100129550, BSDC1, ACSBG1, ZNF155, SLC33A1, RPL35A, ACVR1C, GNAT3, ZNF680, DCAF13, IFNAR2, PTPRK, C5orf63, STMP1, EBI3, TIFA,
C6orf58, B3GALT2, MECOM, RAB30, CHCHD7, CCL2, MED4, WTAP, MIA3, TRDN, COX14, RPP25L, UBR2, ZNF814, LAMA2, IBTK, TNFAIP2, PLXDC2, RAB23, RADX, DNAJC8, HIVEP2, SNUPN, SELE, TLK2,
SNRPE, AASDH, VPS36, PARP6, TRAF5, WDPCP, TBC1D15, PDCD6IP, LOC100128922, PLGLB2, IQCK, RHBDL2, ZNF763, MATN2, HIPK3, ARID2, GLB1, PSMB1, MRFAP1, MTRES1, FAM110C, EGLN1, GSAP, OLIG3, TWSG1

Down-regulated or lower (300):
ZNF169 ARSI BRS3 ARHGAP30 KLK8 MT-CO2 GEMIN7 HTR2A COX8C SRC PHF7 HMGCS2 GGT1 DPEP3 LINC01348 L3MBTL1 PAX2 TSGA13 HNF1B TRAV8-3 CRISP2 ADAMTS17 LHX5 DKFZP451A211 CYP2D6
GSTT4 FARP2 PAK5 TTLL2 MAPK4 CLDN10-AS1 FAM174B MEP1B TSPYL6 PAMR1 RTP5 LINC00463 CEACAM3 NBPF3 SOX17 GRK3 FRS3 CR1 CFAP91 CPEB2-DT TBX5 CIMIP2B LOC285043 MMP28 PREX2
LAMC3 CLDN14 HOPX EFNA2 PSME3IP1 GALNT18 TSGA10IP CFC1 LPO LOC100288123 LOC554206 PTH CD300A SCP2D1-AS1 P2RX2 CSPG4P5 MAP4K1 TNRC18 MUC4 THPO PTTG3P EGFLAM-AS4 MORN1 LILRA4 LOC400794
SPINK1 GGN CNN1 RNF212 ABCC6P1 DSTNP2 KRTAP5-AS1 PAX6 BFSP2-AS1 POF1B TBCB LINC00937 UNC13D PTPRN2 CFAP221 LCK KREMEN2 TXNRD2 CCDC54 CACNG5 EFCAB6 MPZL2 SLC5A2 SERPINB13 ARL11
CDH4 LOC439933 HECW1-IT1 BMP7 HIRIP3 JPH3 RUVBL1 SIM1 ADCY5 JAG2 GLYATL1 TMC1 DKKL1 SCML4 MYCT1 PFKP LOC401312 FAM238C KRT72 RARRES1 LOC286382 CST11 LOC101928663 SCAND1 RAB37
CCDC51 PPP5C ZAR1 IL36RN EMX2OS PCDHGB6 AQP6 VNN3P DRP2 KMT5C LINC00689 MAPK1 DUOX2 SLC12A4 HLF SERP2 CFTR ARHGEF15 SLC1A2 GIMAP1 PBOV1 GPX2 TBX4 CRYBG2 MAPT-AS1
F7 CFAP47 GALNT14 SPMIP9 SIGLEC7 MATN1 RHO SCAMPER CRYBB3 KCNB1 VIPR2 LOC101927869 SLFN13 TSPAN16 CCDC120 SFTA3 ZNF785 MIR155HG DDX53 TCAM1P C1QB ALOXE3 TYR KXD1 CRTAC1
ADGRG3 EQTN MYRF-AS1 OVOL1 CACNG8 TMC5 PAX5 TRIO GSDMC PNLDC1 SOCS1 CCNT2-AS1 CFAP57 DRD5 GAD2 EPSTI1 PTK6 HAP1 LOX KSR1 SLIT3 SPRY3 SLC39A3 LOC729324 CHDH
OPRM1 LOC100129648 MICOS13 TMEM273 CD36 LLGL1 KCNK9 LRRC77P ZBP1 CCND2 SMG1P2 FOXG1 LOC101928861 CFAP107 MYO15B FOXN1 C21orf91-OT1 AQP4 LOC101927851 KRT32 PPP3CB LOC101928519 HAPLN4 COL1A2 FGR
EGFLAM-AS2 TENT5B SPTB CRTAM FASLG OBSCN CAMKK2 ENTPD5 ACO2 LRR1 BSPRY SLC12A3 ADCYAP1R1 MRGPRF-AS1 NR1I3 GLP1R LOC100288238 MYH11 SLC44A3-AS1 SHANK2-AS2 PLCH1 RGS6 ATP4B ALB AQP5
TACR1 C8orf74 SFTPB VENTXP1 LOC149351 LINC01310 WNT5B COL4A3 SDR42E1 CCDC184 LILRA2 AMBP EPCIP TMEM232 UPF3A PSG5 KIAA0319 TMEM177 HGF LOC441204 ZNRD2 LOC100506274 IL23R FATE1 PLAAT5
STS LOC340340 KLHDC9 GABRD TAL1 GPRASP3 HOXA3 KRT17 HOXD12 LOC283278 TTC23L LINC01281 B3GAT1-DT RPS4Y1 CACNB2 TEX11 LZTS3 MOGAT2 NUP188 ERICH3 SAMD14 USP4 MOBP ARHGAP22 KIR2DL2

Set: MAPK1_knockdown_131_GSE31534
Study: GSE31534
